Organism: Homo sapiens
Source: Harmonizome dataset Tahoe Therapeutics Tahoe 100M Perturbation Atlas
Set type: drug perturbation
Association: gene-drug perturbation associations by differential expression of gene following drug perturbation
Measurement: gene expression by RNA-seq

Increased expression (100):
PDE4D, HSP90B1, TJP1, HSPA5, SLC38A2, VCL, NFAT5, CRIM1, NBEA, TXNRD1, SOX6, PDGFC, TTC3, DSCAM, ZNF608, GAPDH, UBC, EEF1A1, TGFBR3, EZR, KDM3A, FLNB, EIF4A2, LDHA, ROCK1,
PNISR, EGFR, GLI2, ZEB1, QKI, UBR5, LPP, ZBTB20, CAMTA1, ADAM10, DUSP4, SEC24D, TEAD1, RAB27B, RRBP1, EFNA5, PRELID2, GOLGA4, MBNL1, SQSTM1, AHCYL2, ZNF292, ANK2, IFI16, PPP1R15A,
HDLBP, AKAP9, ALDH3A2, PHF3, EXT1, RB1CC1, RTN4, IARS1, DIAPH2, CDC42BPA, PUM2, ZFAND3, ENOX1, FNDC3B, ZMYND8, SERPINB1, ENO2, CALU, RBM26, INTS6, UBR4, TMEM263, HSP90AB1, PGM3, COPA,
SLC7A1, RPL4, TRIM44, ZFC3H1, SEC31A, NCOA3, SEC23A, SPTAN1, USP47, EIF2S2, CLIP1, HEG1, NFE2L2, NT5C2, SAMD4A, NCEH1, RALGAPA2, PDIA6, VMP1, ANXA1, NPM1, ARID5B, PMM2, ACTG1, KMT2E

Decreased expression (100):
- PTMA (prothymosin alpha)
- RPL35A (ribosomal protein L35a)
- SCD (stearoyl-CoA desaturase)
- RPS6 (ribosomal protein S6)
- BMP10 (bone morphogenetic protein 10)
- MKI67 (marker of proliferation Ki-67)
- HSP90AA1 (heat shock protein 90 alpha family class A member 1)
- RPLP1 (ribosomal protein lateral stalk subunit P1)
- TOP2A (DNA topoisomerase II alpha)
- RPL23 (ribosomal protein L23)
- CENPF (centromere protein F)
- HSPB1 (heat shock protein family B (small) member 1)
- TPT1 (tumor protein, translationally-controlled 1)
- AHNAK (AHNAK nucleoprotein)
- RPLP2 (ribosomal protein lateral stalk subunit P2)
- RPL34 (ribosomal protein L34)
- PFN1 (profilin 1)
- EVI5 (ecotropic viral integration site 5)
- ARL4C (ARF like GTPase 4C)
- S100A9 (S100 calcium binding protein A9)
- LOXL3 (lysyl oxidase like 3)
- STAT1 (signal transducer and activator of transcription 1)
- UNC13A (unc-13 homolog A)
- CUX1 (cut like homeobox 1)
- S100A4 (S100 calcium binding protein A4)
- CALM2 (calmodulin 2)
- HLA-B (major histocompatibility complex, class I, B)
- TTC28 (tetratricopeptide repeat domain 28)
- EBNA1BP2 (EBNA1 binding protein 2)
- RPL31 (ribosomal protein L31)
- RPS21 (ribosomal protein S21)
- EMP3 (epithelial membrane protein 3 (MAM blood group))
- DIAPH3 (diaphanous related formin 3)
- HJURP (Holliday junction recognition protein)
- TNFRSF11B (TNF receptor superfamily member 11b)
- MTHFD1L (methylenetetrahydrofolate dehydrogenase (NADP+ dependent) 1 like)
- RPL37A (ribosomal protein L37a)
- IFI6 (interferon alpha inducible protein 6)
- PARD3 (par-3 family cell polarity regulator)
- HMGA1 (high mobility group AT-hook 1)
- KPNB1 (karyopherin subunit beta 1)
- SMIM44 (small integral membrane protein 44)
- ITGA10 (integrin subunit alpha 10)
- B3GALT1 (beta-1,3-galactosyltransferase 1)
- LOC102724023 (glutamine amidotransferase class 1 domain containing 3B)
- FAF1 (Fas associated factor 1)
- SMNDC1 (survival motor neuron domain containing 1)
- TOB1 (transducer of ERBB2, 1)
- GNAS (GNAS complex locus)
- IFIT2 (interferon induced protein with tetratricopeptide repeats 2)
- RPS19 (ribosomal protein S19)
- HSPH1 (heat shock protein family H (Hsp110) member 1)
- PHLDA1 (pleckstrin homology like domain family A member 1)
- HNRNPD (heterogeneous nuclear ribonucleoprotein D)
- YWHAZ (tyrosine 3-monooxygenase/tryptophan 5-monooxygenase activation protein zeta)
- CRPPA (CDP-L-ribitol pyrophosphorylase A)
- MYL12B (myosin light chain 12B)
- RPL9 (ribosomal protein L9)
- RBM25 (RNA binding motif protein 25)
- RPL36 (ribosomal protein L36)
- ATAD2 (ATPase family AAA domain containing 2)
- FOXP1 (forkhead box P1)
- CDR2 (cerebellar degeneration related protein 2)
- RAN (RAN, member RAS oncogene family)
- POTEF (POTE ankyrin domain family member F)
- RFC3 (replication factor C subunit 3)
- PCBP2 (poly(rC) binding protein 2)
- RPS23 (ribosomal protein S23)
- HNRNPA3 (heterogeneous nuclear ribonucleoprotein A3)
- PPP3CA (protein phosphatase 3 catalytic subunit alpha)
- CHD4 (chromodomain helicase DNA binding protein 4)
- SMC4 (structural maintenance of chromosomes 4)
- JMJD1C (jumonji domain containing 1C)
- RPL15 (ribosomal protein L15)
- RHOA (ras homolog family member A)
- PRSS23 (serine protease 23)
- RPL36A (ribosomal protein L36a)
- IFITM3 (interferon induced transmembrane protein 3)
- PRRC2C (proline rich coiled-coil 2C)
- RBL1 (RB transcriptional corepressor like 1)
- SEPTIN9 (septin 9)
- ASTN2 (astrotactin 2)
- PTMS (parathymosin)
- TMSB10 (thymosin beta 10)
- ZNF438 (zinc finger protein 438)
- DEK (DEK proto-oncogene)
- RPS13 (ribosomal protein S13)
- HNRNPH1 (heterogeneous nuclear ribonucleoprotein H1)
- PRG2 (proteoglycan 2, pro eosinophil major basic protein)
- SIK3 (SIK family kinase 3)
- TUBB4B (tubulin beta 4B class IVb)
- PA2G4 (proliferation-associated 2G4)
- GSE1 (Gse1 coiled-coil protein)
- ACACA (acetyl-CoA carboxylase alpha)
- TUBA1B (tubulin alpha 1b)
- EEF2 (eukaryotic translation elongation factor 2)
- PRMT2 (protein arginine methyltransferase 2)
- SREK1 (splicing regulatory glutamic acid and lysine rich protein 1)
- PKP4 (plakophilin 4)
- RPS14 (ribosomal protein S14)

Gene set: L-Eflornithine (monohydrochloride)_SNU-1
L-Eflornithine (monohydrochloride) perturbation in SNU-1 cell line (Tahoe Therapeutics)
